Set: Ralimetinib dimesylate_NCI-H23
Species: Homo sapiens
Database: Harmonizome dataset Tahoe Therapeutics Tahoe 100M Perturbation Atlas
Description: Ralimetinib dimesylate perturbation in NCI-H23 cell line (Tahoe Therapeutics)
Set type: drug perturbation
Association: gene-drug perturbation associations by differential expression of gene following drug perturbation
Measurement: gene expression by RNA-seq

Increased expression (100):
GRAMD1B, HSP90AB1, TXNRD1, VIM, XPO1, KPNA4, RPS3, HSP90AA1, MARCHF4, TPM3, KTN1, RPS12, MKI67, CRIM1, RTN4, SINHCAF, SYNE2, HNRNPU, PTP4A2, NPM1, NAP1L1, RPL37, MED13L, DST, SMC4,
EIF3A, SET, TMEM41B, SRSF11, RPL37A, ZNF292, TOP2A, DNAJC5, ANKRD36, AKAP12, RPS17, EXOC6B, EIF4B, TMEM245, TFPI2, RUSC2, TEAD1, DOCK3, ENO1, STAT1, NFAT5, MNAT1, MELK, HSPD1, DNAJC10,
PNN, RPRD2, ROCK2, PALS1, CSDE1, MAP3K14, HLTF, IPO7, FUT8, PUM2, YES1, SFPQ, RPS7, GMPS, SMYD3, ARHGEF11, PPP3R1, PTPN11, AVL9, MYO6, CDC42BPA, CFH, OGA, SRPK2, ZNF148,
DGKD, ITGA6, OGT, TM7SF3, TRIO, TBC1D5, CIP2A, RNF145, SPRED1, PALS2, ANP32B, TOP2B, KRT18, B4GALT5, RB1CC1, RRM2, UACA, CAMKMT, CDK19, MATR3, PA2G4, PPM1L, ANKRD12, RNF169, CAVIN1

Decreased expression (100):
- GAPDH (glyceraldehyde-3-phosphate dehydrogenase)
- ITPR2 (inositol 1,4,5-trisphosphate receptor type 2)
- HSPA5 (heat shock protein family A (Hsp70) member 5)
- MCL1 (MCL1 apoptosis regulator, BCL2 family member)
- EGR1 (early growth response 1)
- ACTG1 (actin gamma 1)
- YBX3 (Y-box binding protein 3)
- OSMR (oncostatin M receptor)
- HSP90B1 (heat shock protein 90 beta family member 1)
- TANC2 (tetratricopeptide repeat, ankyrin repeat and coiled-coil containing 2)
- THSD4 (thrombospondin type 1 domain containing 4)
- IMMP2L (inner mitochondrial membrane peptidase subunit 2)
- MTHFD1L (methylenetetrahydrofolate dehydrogenase (NADP+ dependent) 1 like)
- HNRNPA2B1 (heterogeneous nuclear ribonucleoprotein A2/B1)
- TMSB10 (thymosin beta 10)
- POLR2A (RNA polymerase II subunit A)
- ZCCHC7 (zinc finger CCHC-type containing 7)
- NABP1 (nucleic acid binding protein 1)
- POTEF (POTE ankyrin domain family member F)
- ASH1L (ASH1 like histone lysine methyltransferase)
- ATXN1 (ataxin 1)
- TM4SF1 (transmembrane 4 L six family member 1)
- AFF3 (ALF transcription elongation factor 3)
- PDE10A (phosphodiesterase 10A)
- RAB7A (RAB7A, member RAS oncogene family)
- ERO1A (endoplasmic reticulum oxidoreductase 1 alpha)
- FNDC3B (fibronectin type III domain containing 3B)
- SCD (stearoyl-CoA desaturase)
- AEBP2 (AE binding protein 2)
- EIF4A1 (eukaryotic translation initiation factor 4A1)
- PDE4D (phosphodiesterase 4D)
- HERC4 (HECT and RLD domain containing E3 ubiquitin protein ligase 4)
- FBXO11 (F-box protein 11)
- HNRNPC (heterogeneous nuclear ribonucleoprotein C)
- UBC (ubiquitin C)
- RYR3 (ryanodine receptor 3)
- PRH1 (proline rich protein HaeIII subfamily 1)
- INTS6 (integrator complex subunit 6)
- WNT2B (Wnt family member 2B)
- PHLDB2 (pleckstrin homology like domain family B member 2)
- PDLIM5 (PDZ and LIM domain 5)
- CANX (calnexin)
- LRPPRC (leucine rich pentatricopeptide repeat containing)
- PABPC1 (poly(A) binding protein cytoplasmic 1)
- H1-0 (H1.0 linker histone)
- TPM2 (tropomyosin 2)
- SHANK2 (SH3 and multiple ankyrin repeat domains 2)
- PARP14 (poly(ADP-ribose) polymerase family member 14)
- COPA (coat protein complex I subunit alpha)
- RNF213 (ring finger protein 213)
- FMNL2 (formin like 2)
- LARP4B (La ribonucleoprotein 4B)
- RSF1 (remodeling and spacing factor 1)
- GBE1 (1,4-alpha-glucan branching enzyme 1)
- ITGB1 (integrin subunit beta 1)
- P4HB (prolyl 4-hydroxylase subunit beta)
- RPS21 (ribosomal protein S21)
- ATF6 (activating transcription factor 6)
- NF1 (neurofibromin 1)
- NCOA7 (nuclear receptor coactivator 7)
- USP34 (ubiquitin specific peptidase 34)
- PRELID2 (PRELI domain containing 2)
- PPP1R10 (protein phosphatase 1 regulatory subunit 10)
- PFN1 (profilin 1)
- ATG7 (autophagy related 7)
- ADAR (adenosine deaminase RNA specific)
- STYK1 (STY kinase 1)
- PATJ (PATJ crumbs cell polarity complex component)
- TRIP12 (thyroid hormone receptor interactor 12)
- ATP5F1B (ATP synthase F1 subunit beta)
- UBR5 (ubiquitin protein ligase E3 component n-recognin 5)
- MARCKS (myristoylated alanine rich protein kinase C substrate)
- BRD2 (bromodomain containing 2)
- PRKCE (protein kinase C epsilon)
- TRMT11 (tRNA methyltransferase 11)
- ERRFI1 (ERBB receptor feedback inhibitor 1)
- SETX (senataxin)
- CDK12 (cyclin dependent kinase 12)
- NDRG1 (N-myc downstream regulated 1)
- MBD5 (methyl-CpG binding domain protein 5)
- YBX1 (Y-box binding protein 1)
- EPAS1 (endothelial PAS domain protein 1)
- PDIA4 (protein disulfide isomerase family A member 4)
- CAPZB (capping actin protein of muscle Z-line subunit beta)
- RICTOR (RPTOR independent companion of MTOR complex 2)
- PPDPF (pancreatic progenitor cell differentiation and proliferation factor)
- SHC1 (SHC adaptor protein 1)
- EHBP1 (EH domain binding protein 1)
- LMAN1 (lectin, mannose binding 1)
- CUX1 (cut like homeobox 1)
- RBM39 (RNA binding motif protein 39)
- ELL2 (elongation factor for RNA polymerase II 2)
- RAB1A (RAB1A, member RAS oncogene family)
- DDX5 (DEAD-box helicase 5)
- WASF2 (WASP family member 2)
- AGAP1 (ArfGAP with GTPase domain, ankyrin repeat and PH domain 1)
- TLN1 (talin 1)
- RIMS2 (regulating synaptic membrane exocytosis 2)
- IFIH1 (interferon induced with helicase C domain 1)
- BASP1 (brain abundant membrane attached signal protein 1)
